CRAMP1
Homo sapiens, CM4AI KOLF21J CRISPRi Gene Perturbation Atlas, Harmonizome

Up-regulated genes (206):
ABCA12 ACER1 ADAM29 ADAMTS18 ADCY8 ADGRE3 AFM AKNAD1 ANKRD31 APCDD1L APPL2 ASB10 ASCL2 AVP AVPI1 BIK BIRC3 BPIFB4 C15orf62 C1QTNF1 C21orf140 C2orf92 C4BPA C5AR2 CACNG1
CCDC141 CCL15 CCNC CD274 CERKL CFAP47 CIMIP2C CLCA4 CLDN19 CNTF CPA5 CPHXL2 CTRC CXCR5 DEFB109B DGCR2 DLX5 DNAJB13 DNASE2 DPH5 DSCC1 DUSP4 DYNLRB2 EMG1 EPM2AIP1
ERAP2 ERFL EYA3 FAM149A FAM153A FIMP1 FNDC7 FNDC9 GABRA1 GALNTL5 GCOM1 GCSAML GHR GJD2 GLB1L GNG13 GOLGA6C GOLM2 GPR87 GZMM H2AC1 HAO2 HAS1 HCRTR2 HLX
HSPA6 HTN1 HTR2B IFITM10 IL17REL IL1R1 IL25 IL6 ITGB7 IYD KCNE1 KCNJ5 KCNK15 KIF17 KL KRT78 LGALS9B LHFPL7 LIPG LNP1 LOC124903233 LOXL1 LRRC25 LY6G6F MAGEB17
MAGEB3 MAPDA MCF2L MCM2 MLANA MNX1 MRGPRX3 MS4A4A MSLN MSX2 MTUS2 MUC5B NBPF8 NEUROD1 NEUROG2 NFILZ NIPAL4 NKAPL NLRP14 NLRP3 NMNAT3 NPHS1 NPIPA6 NPIPB7 NTN5
NXPH4 OC90 OR10AG1 OR2A1 OR52E4 OR8A1 OR9Q1 PAX3 PCDHGA2 PCDHGC4 PDE4D PHIP PKP4 PLA2G5 PNMA8C PODN PPP1R10 PRF1 PRSS57 PSORS1C1 PTPN12 PTPN20 RASA1 RAX RIIAD1
RMI1 RNF13 RNF148 SCNN1G SDCCAG8 SEL1L3 SERPINA10 SHC4 SIGLEC15 SLC22A10 SLC22A25 SLC25A31 SLC25A34 SLC26A4 SLC35G2 SLC5A11 SMIM31 SMIM38 SOX13 SPDEF SPINK6 SPTBN4 SSC4D SSX2IP SULT1A4
SUPT3H SYT15 TCEA3 TCEANC TEKT2 TENT5C TEX12 TFEC TMEM176A TMEM229B TMIGD3 TMPRSS12 TMPRSS13 TMPRSS4 TOGARAM2 TOP1 TRIM68 TTC24 TUBA3D TUBE1 UBXN6 VCX WBP2NL ZAR1 ZBP1
ZFP69 ZFP92 ZMYND12 ZNF556 ZNF582 ZNRF3
